Gene set: A549 DACINOSTAT 100NM 24H
Species: Homo sapiens
Database: Enrichr library Sciplex Drug Perturbation Signatures 2025
Set type: genes differentially expressed after treatment with a drug or compound
Resource: https://jaspar.elixir.no/

Up-regulated or higher (499):
USP53, SORBS1, IGF2R, RAP1B, ALPK1, ZHX3, WWC1, SRGAP1, CNKSR3, SLMAP, NPTN, TNPO1, PPM1H, ELF3, TXNRD1, METAP2, ENOX1, HIF1A, NBEAL1, DAGLB, TM7SF2, IL18, AKAP9, MLEC, VEZT,
SLC6A6, PTEN, CORO1C, MACROD2, EPAS1, CTSD, DLG1, ENAH, DCBLD2, IGF2BP3, DHRS2, PTGR1, MPP2, UBLCP1, ST6GALNAC3, ATP6V0D1, POLR2L, KMT2C, SERTAD2, CSNK2A2, IL6ST, TOB1, VPS72, DENND4A, ALCAM,
AKR1B1, B2M, DNAH12, RPL3L, ARMH1, H4C8, DYNC2I1, BCL2L1, TOR1AIP2, KTN1, RPL18, AMN1, LRBA, LIMA1, GLS2, EIF5B, EIF3I, SPAG9, RORA, RPLP1, METTL15, NSMCE2, PDK4, WSCD1, CYTH3,
PICALM, FRYL, BZW2, JPT1, BMERB1, NEDD4L, PHF14, GNS, SKIC3, SPIDR, PTBP3, IDH1, NBEA, RAB11FIP1, RPS18, OS9, FDFT1, CPM, IQCJ-SCHIP1, RNF216, RPLP0, SNX29, MYO9A, FBXL2, FBXO33,
EZR, CD46, MTDH, CLU, HIVEP3, ARHGAP35, TMTC2, PITRM1, CLTC, SUPT5H, CEACAM6, FLNA, COPA, SFTPA2, ATP6AP2, ULK4, TGFBR2, ITGB1, SHC1, ROBO1, SERPINE1, TGM2, DOCK4, WDPCP, TYW5,
WASL, LPCAT3, DENND5A, CHML, UGCG, RDX, ARHGAP5, COX6A1, PTGES3, TASP1, SEPTIN11, EGFR, SEMA3C, ATP2B1, ATP6V0A1, CSNK1A1, HM13, SNAPC1, ZNF217, ANGPTL4, BIRC3, SCFD1, PDE6D, GPRC5A, ACSL3,
RERE, HADHA, USP9X, HABP4, RPL19, TFPI2, MMAB, SYT1, SFMBT2, SNX6, PSMD1, PAPSS2, CPEB4, NR6A1, ANAPC11, OSBPL8, ARHGAP26, AGTPBP1, INSIG1, RBMS2, DAD1, RPL15, FAM13B, TPI1, RPS5,
TMTC3, KIF3B, GRB2, ZFP90, SREBF1, PRKCB, OGDH, GPAA1, KHDRBS1, H2BC5, ABCA5, RHOA, NOSIP, MAX, MLLT3, CALR, ZKSCAN1, DNM3, PEG10, RPS24, P4HB, FRMD5, PUM1, TXNIP, ANXA1,
ITGAV, NPC1, TGFB2, DNAJC1, RABGAP1L, SRFBP1, SLC2A3, WASHC4, PGPEP1, GPAT3, RAD51B, PCBP3, SERPINB1, KIDINS220, MARK3, ZFP36L1, STAU1, CD59, DENND1A, AHCYL1, CRIM1, PHTF2, USP25, TEAD1, GMCL1,
CDKL5, LTA4H, HIBCH, PALLD, H2AC6, PPM1E, EXOC6B, HKDC1, GDE1, FAM234A, FLNB, ASCC2, FAM81A, PLOD2, CEMIP2, PCMT1, TJP1, DAAM1, PLD3, RSL24D1, SPTAN1, RAB31, CD70, ABTB2, WWC2,
PPARG, CSRP1, SPATA17, TSC22D2, SKAP2, PSME4, MT2A, EFR3A, TMEM41B, MAGT1, ACTG1, PIP5K1A, ZNF367, ARL8B, PPM1B, RNF24, H3-3B, SEPTIN10, DPYD, PPME1, MINDY3, SAMD4B, STAT3, BABAM2, TOM1L2,
TLN2, CAVIN1, UBL4A, CCN2, RALGAPA2, PCLO, TANC2, RBM20, VSIR, USP32, TIMP2, RARS1, RBM15, AFF1, MBNL2, PTRH2, SLC38A2, SOAT1, GULP1, AKAP13, SCGB1D1, HOMER2, CALU, PRDX1, HMGCS1,
SELENOI, EXT1, MYO1E, ADGRG6, MYO1B, BCAM, PIK3C2A, GAB2, CAMTA1, AZIN1, HIBADH, AHR, DST, KRT19, AP3S1, ATAD1, ARHGAP9, YIPF4, EGFL7, DIAPH1, FBXW7, DKK1, GCLC, LOC112694756, ZER1,
ARID5B, MORF4L1, SQSTM1, AFF4, BCO2, ACTN4, YWHAB, VPS13C, CCNYL1, FOXO1, ACOT7, MINDY2, PGRMC2, PTGES2, AVPI1, MICU1, HLTF, GSTP1, UBR3, KLHL29, UACA, GTF2A2, RASAL2, SKP1, YIF1B,
STAT1, YWHAG, SQLE, PANK3, PCYOX1, SCD, BSG, RPS21, VPS53, ATP2B4, CLIP2, CD81, URB1, PPM1G, TPR, LAMP2, TNFRSF21, ABCA7, CALN1, ATP1B1, PNPLA2, FBXL20, CLCN3, FGD6, UBA1,
TPM3, SAMD4A, SYAP1, ATP6V1D, BTBD9, COL26A1, PKM, EEF2, HMOX1, ITPR2, MACF1, FMNL2, MFSD8, RIOK3, TAOK3, TMEM135, RNF13, R3HDM2, RPS2, PARP16, GRN, FNDC3B, TACC2, PRAG1, ATP6V1A,
TMEM120B, SERPINB9, TCF7L2, AAK1, VMP1, FTH1, NEBL, ZSWIM6, ACSBG1, PLEKHB2, RBMS1, HERC1, PBXIP1, KATNBL1, UGDH, CTSB, AREG, MYH9, APLP2, LIMCH1, BASP1, XPR1, CCSER2, PHLDB2, ARF4,
RB1CC1, CLTA, KDM5B, CNNM2, TMEFF2, SND1, SSBP2, LARP4, TMBIM6, CLEC16A, PRKCSH, IQGAP1, PAWR, MYL6, NCOA7, LDLR, HERC4, DYNC1H1, LRPAP1, SPG7, PIAS1, EXT2, WDR25, GSK3B, TOMM20,
ROCK2, FAU, RPL28, MYCBP2, CBR4, FTL, MYL12B, SPTBN1, WDR44, CYP24A1, CALM1, DHCR7, UBAP2, SYT12, RAPGEF2, MUSK, AP2S1, GDA, MLF1, TRIO, NHERF1, RTN3, TNFRSF10B, CCDC88A, CTNNA1,
CHST11, CTIF, C1D, PPP3CA, UBE2H, AUTS2, GOLPH3, SMYD3, TIAM1, TYW1B, NCEH1, ALDOC, SLC35D4, CACUL1, MAP2K1, SHOC2, ESYT1, GOLGA4, RND3, CLPTM1, CADM2, ARHGAP12, EML6, MBNL1

Down-regulated or lower (500):
ABCC1, ABCC2, ABCC3, ABCC4, ABL1, ACER3, ADAMTS10, ADCY8, AGAP1, AGO2, AGR2, AKR1B10, AKR1C1, AKR1C3, AKT3, ALDH1A1, ALDH3A1, ALDH3A2, ALDH3B1, ANK3, ANKRD11, ANKRD17, ANKRD44, ANP32A, ANP32B,
ANTXR1, ANXA2, ANXA4, AOPEP, AP2B1, ARHGAP24, ARHGEF28, ARID1B, ARID2, ASAP1, ASH1L, ASPH, ASPM, ATAD2B, ATAD5, ATE1, ATP2A2, ATP9A, ATRX, ATXN10, BAIAP2L1, BAZ1B, BAZ2B, BBX, BICC1,
BICRAL, BIRC6, BLTP3B, BMPR1A, BMPR1B, BMPR2, BPTF, BRCA1, BRIP1, BRWD3, C5, CA12, CACNA1D, CACNA2D1, CALD1, CAMK1D, CANX, CCDC138, CCDC14, CCND1, CCND3, CD109, CD44, CD99L2, CDC27,
CDR2, CELF1, CENPE, CENPF, CENPP, CEP112, CEP350, CHD3, CHD9, CKAP4, CLASP1, CLDN2, CLIP1, CNNM1, CNTLN, CNTN1, CNTNAP3, CNTNAP3B, COA1, COL5A2, COP1, CP, CPEB2, CPLX2, CREBBP,
CSGALNACT1, CSNK1D, CTBP2, CTSL, CUEDC1, CUL1, CUX1, CYB5B, CYRIB, DAPK1, DARS1, DDX56, DEK, DENND5B, DGKD, DHDDS, DHRS3, DIAPH2, DIAPH3, DNA2, DNAH14, DNAJC22, DNAJC5, DNM1, DNPEP,
DOCK1, DOCK10, DOCK5, DPP8, DPY19L1, DSG2, DTL, ECPAS, EDN1, EEF1D, EFNA5, EGLN1, EHBP1, EIF4B, ELF2, ELMO1, ENO1, ENOSF1, EPB41L1, EPHX1, EPS8, ERC2, ESF1, EVA1C, EXOC4,
FADS2, FAM107B, FAM222B, FANCA, FANCI, FBXL17, FBXO17, FBXW8, FCHSD2, FGB, FILIP1, FN1, FNBP4, FOSL1, FRMD3, FTO, GALNT10, GALNT15, GAPDH, GCNT2, GEN1, GLIS3, GNAQ, GNB1, GNPDA1,
GPC6, GPCPD1, GPD2, GPR135, GPX2, GRAMD1A, GRAMD1B, GTF2I, GTF3C2, HACD2, HDAC8, HDGF, HEATR1, HECW1, HELLS, HGD, HIPK2, HNRNPUL1, HP1BP3, HSPA9, IARS1, IBTK, IGF1R, IGF2BP1, IGFBP4,
IGSF11, IPO9, IQGAP2, ITGB5, ITPRIPL2, JMJD1C, JUP, KANK1, KANSL1, KAT6B, KDM3B, KIF13A, KIF18B, KIF21A, KIFC3, KNL1, KPNB1, KRT18, KRT7, KRT81, KYNU, LAMB1, LARP1, LASP1, LCLAT1,
LGALS12, LHFPL2, LIMD1, LIMS1, LITAF, LLGL2, LPAR1, LPGAT1, LPP, LRIF1, LRP10, LRP5, LRP8, LRRK1, LRRK2, LUC7L, MAML3, MAP1B, MAP2K4, MAP3K20, MAP4K3, MAP4K4, MAP7, MAST2, MCM4,
MCPH1, MDFIC, MDM2, MED13, MED13L, MEF2A, MEGF9, METTL16, MGLL, MGST1, MIA2, MIS18BP1, MISP, MKI67, MLPH, MPHOSPH9, MRTFA, MSI2, MTCL1, MTHFD1L, MTUS1, MUC5AC, MUC5B, MYO10, MYO18A,
MYO19, MYO5C, MYOF, N4BP2L2, NAMPT, NAP1L1, NCOA2, NCOA6, NCOR1, NEDD4, NETO2, NF1, NFAT5, NFIA, NFIB, NHSL1, NINL, NIPBL, NLN, NOSTRIN, NPAS2, NPLOC4, NRCAM, NRG1, NRP1,
NSD1, NSD2, NUCKS1, NUMB, NUP107, NUP160, NUP210, NUSAP1, OLA1, OPA3, OPHN1, P3H2, PACS1, PAPPA, PARD3, PARD3B, PARN, PATJ, PBX1, PCDH9, PCDHB16, PDE10A, PDE3A, PDE4B, PDE4D,
PDE7B, PDE8A, PDLIM5, PDS5A, PFN1, PHACTR4, PHC3, PHF21A, PHGDH, PLA2G4A, PLAUR, PLCB4, PLCH1, PLD5, PLEKHA6, PM20D1, PMEPA1, POLA1, PON2, PPP1R9A, PRC1, PRKCA, PRKDC, PROCR, PRPF8,
PRR11, PRRC2B, PSD3, PTPN12, PTPRJ, PTPRM, PUS7, QRICH1, QSER1, R3HDM1, RAI14, RAPH1, RBFOX2, RBFOX3, RBM33, RBM39, RBM47, RBM6, RBMX, RBPMS, RC3H1, RFWD3, RFX7, RHPN2, RIN2,
RNASE12, RNASEH1, RNF145, RNF19A, RNF213, RPH3AL, RPS19, RPTOR, RSF1, RUFY2, SCAF11, SCMH1, SENP6, SEPTIN9, SETBP1, SETD2, SH3D19, SH3PXD2A, SH3RF1, SHANK2, SHLD2, SIPA1L3, SKIL, SLC12A2, SLC16A4,
SLC22A3, SLC23A1, SLC25A13, SLC35F3, SLC39A11, SLC3A2, SLC7A11, SLC7A5, SMAD2, SMAD6, SMARCC1, SMC1A, SMC4, SMG6, SMIM44, SOS1, SOS2, SPATS2, SPATS2L, SRRM2, SRSF4, SSH2, ST6GAL2, ST8SIA4, STAG2,
STAU2, STK24, SUCLG2, SUMF1, SVIL, SYNE2, TACC1, TAF15, TAOK1, TBC1D8, TCF12, TCF25, TCP11L1, TET3, TFPI, THADA, THSD4, THSD7A, TKT, TLK1, TLK2, TM4SF1, TM4SF20, TM4SF4, TMED3,
TMEM117, TMEM156, TMOD3, TMPRSS4, TNRC18, TNS3, TNS4, TOP2A, TOPBP1, TP53, TP63, TPM4, TRAM1, TRIM56, TTC17, TTC28, TUBA1B, TUBB, UBA2, UBTF, USP34, USP47, UTP20, VIM, VPS13B,
VPS35L, WDFY2, WDFY3, WDHD1, WDR62, WWOX, WWTR1, XPO1, XPO7, XRCC5, YAP1, ZBTB20, ZBTB38, ZFHX3, ZFR, ZFYVE9, ZMYM2, ZNF148, ZNF33A, ZNF609, ZNF638, ZNF644, ZNF652, ZNRF3, ZRANB3
